CPC017 NPC 24H-ryuvidine-10.0
Homo sapiens, Enrichr library LINCS L1000 Chem Pert

Set type: genes differentially expressed after treatment with a drug or compound
Resource: https://clue.io/

Up-regulated or higher (106):
A4GALT, ADAMTS8, ADK, ADRA2A, AHCYL2, ALDH1L1, ANKRD12, APOBEC3A, APOBEC3B, ATP6V0E1, BMP3, BTF3P11, CACNB2, CCND2, CD81, CLCNKB, CMC4, COL19A1, COPZ1, CTBP2, CTNNAL1, CTRB2, CTTN, CXCR5, CYP1A2,
DDX31, DECR2, DPF2, DTL, EDEM3, EP300, ERO1A, ESR1, EZR, GFAP, GSAP, HACL2, HEMK1, HIP1R, HSDL2, HTR5A, HUS1, IGFALS, IL16, IL17RC, INTS9, ITGA2B, ITGBL1, ITIH3, ITPK1,
ITPR1, ITPR2, JAK3, KCNJ12, KCNMA1, KIF17, KLHL22, L1CAM, LEPR, LMX1B, LOC100170939, LPAL2, LSM12, MAP2K2, MEIS3P1, MT1G, MTMR7, NBR1, NCR3, NEU2, NFX1, NOC2L, NOX4, NPAS1, NR2E3,
NRF1, NRXN2, NSUN6, NUBP2, NUDT21, OAT, OPRPN, OR1D2, PDE4DIP, PIP, PMAIP1, PPP2R5D, PRNP, PRR5, PTMA, PTPN21, PVALB, RETSAT, RPAP1, SNHG20, SRCAP, TAF11, TBC1D1, TCP10L, TDRD3,
TFCP2, TGFBR2, TM4SF1, TMT1A, UBOX5, XK

Down-regulated or lower (142):
TIMM17B ESRRA AJAP1 AKT1 CASP3 COBLL1 CALM1 VPS28 NAXD CSGALNACT2 CALML5 PTK2 ASIC3 CHKA CD27 CAPRIN1 BTBD3 ADGRE3 C2CD2 AP3S2 CASP1 DUS1L EHBP1 DOT1L CNTNAP1
ADI1 ATP6V0A2 CADM4 ETHE1 CEBPE CACFD1 TMEM259 CABP1 RTL10 COL11A2 PAFAH1B3 LDAH PNLIPRP2 CENPN HFE BAD STAMBP APRT ACTB CDH2 GOLPH3L CD84 CDK2 GTF2H5 ADAM23
APBB2 CCDC81 DLGAP1 C1GALT1 CLTCL1 SINHCAF GUCY1A2 TGFBR2 PPIG MYL9 EPX ABCF3 BTBD7 ABCE1 CYP1A1 DIAPH1 DCTN1 ASPH DEPDC5 EPS8 DHRS2 COL6A1 CEP83 ELAVL1 FGA
CPLANE1 RAB27A LINC00574 CYP2A6 CLEC1B SCAND1 LINC00652 UTP14A CPNE6 BMP1 IDH2 ERBB2 NTRK2 EMC9 CDC25A CALB2 DKFZP547G183 CETN3 LINC00588 EPAS1 CALR BLCAP CASP7 ZNF862 UBE3B
EED DTNB DKK3 DNAJC9 AQP1 CD59 CD7 CSNK2A2 PPP1R13B CALM3 STAT5B PRKACA COL5A3 LBR DDR1 CNPY2 ATP6V1C1 SRC NGRN FBN1 ADCY2 DPT CNTLN SBSPON EGR4
FRMD4B ERMP1 MCM3 COL10A1 HNRNPL ADGRB3 BECN1 CRYBB1 DEGS1 ZNF91 KIFBP FAM222B ALDH18A1 FBXW7 FBXO11 BCL7A NPBWR2
